Set: CPC006 NOMO1 6H-BRD-K28907958-11.1
Species: Homo sapiens
Database: Enrichr library LINCS L1000 Chem Pert
Set type: genes differentially expressed after treatment with a drug or compound
Resource: https://clue.io/

Up-regulated or higher (136):
AASS, ABR, ACAA2, ADH5, AGO2, AIRIM, AKAP13, AKR1C3, ANK1, ANKRA2, APOOL, ARHGAP12, ARID5B, ASGR1, ATF1, ATXN10, B4GALT4, BCKDK, BCL10, BEX4, CALU, CARMIL1, CCDC22, CCDC86, CDC14B,
CDC20, CDK13, CEACAM5, CEP68, CEP72, CEP76, CLDN7, CLU, COL4A3, CPD, CXCR5, DCAF11, DDX28, DHRS7, DKFZP434A062, DLEC1, DLGAP4, DTX2, DYNC2LI1, EI24, EIF1AX, EIF4E, ELAVL1, EMG1, ENPP1,
ENSA, EPB41L2, ESR1, ETF1, ETS1, FBXO9, FOXM1, FYN, GFAP, GLUL, GNPAT, GTF2H2B, GULP1, H2BC8, HAX1, HBB, HMOX1, HNRNPH3, HSPG2, HTR5A, ID3, ID4, IER3IP1, IFNW1, IFT122,
IGFBP1, IKZF4, IL17RC, IL22RA1, ITPR1, ITSN1, KCND3, KCNK5, KCNMA1, KDM4A, LHCGR, LILRB3, MAP2K2, MAP4K5, MEIS3P1, MIA2, MLN, MRPL20, MT1G, MTMR7, NBR1, NCR3, NEMP1, NOSIP, NOTCH1,
NOX4, NPHP4, NR0B2, NR4A3, OGFRL1, OGG1, OR2B2, PCCB, PGM5, PKP3, PLEKHH3, POLE2, PPFIBP2, PPIA, PPID, PPP1R9A, PRKCI, PTPN13, RAP1GAP, SLC27A3, SMC3, ST8SIA3, SUB1, SYNRG, TBC1D1,
TBX10, TLR5, TM4SF1, TMCO1, TRIM13, TUBB6, VEGFA, WASHC4, XBP1, XRCC4, YIPF1

Down-regulated or lower (65):
ASB1 CHIC2 ZNF79 RECK C2CD2 CCNC REX1BD ATG12 ZNF783 CHML PPP1R17 CD68 DOK4 CCDC81 DNAJC16 CNTLN GNG11 CHRNG ATXN7L1 C9 COA1 GUSBP11 IKBKE CHD7 ZNHIT2
ERG28 EIF2B3 CACNA1I CDH2 QTGAL ANKRD2 ATXN3L ARHGAP6 AP3S2 STX4 PPP2R5D TIMM17B BAD LYRM1 CNNM2 MAGEB2 ZC2HC1C ZNHIT3 PPP2R3C ASMT PRKACA CD163 ZNHIT6 CHD3 IFNA2
EGFR DAXX ATP5PD ARHGAP35 AKR1C1 ZNF787 GABBR1 MYL9 CD7 ARHGAP25 HCG4B GATA3 NCOA3 AOAH TSR3
